# 4Sudrb-Seq Measuring Elongation Genomewide GSE57116 1

Organism: Homo sapiens
Source: Enrichr library RNAseq Automatic GEO Signatures Human
Set type: genes differentially expressed between conditions of a GEO RNA-seq study

Up-regulated or higher (250):
ABHD15, AC007256.5, AC008522.1, AC012512.1, ACCS, ACSBG2, ACVR1B, ADAMTS15, AMIGO1, ANGPTL7, ANKRD23, AP000347.2, ARID5B, AUNIP, BBS12, BCL6B, C14orf93, C15orf62, C3orf49, CAMKK1, CAMTA2, CBX2, CBX8, CCDC150P1, CCDC9B,
CCNJL, CD4, CDC42EP4, CDH23, CDHR2, CDSN, CEP295NL, CEP85, CFAP157, CH17-472G23.4, CHAC1, CHRNB2, CHST10, CTD-2339M3.1, CTD-2514C3.1, CXCR6, CYP2R1, DBP, DCP1B, DDX18P1, DIPK2A, DMRTA1, DNAAF8, DNAJC27, DUSP5P1,
DYRK2, E2F2, EBLN2, EFNA4, EIF4ENIF1, EXTL1, FAM186B, FAM27E3, FAT2, FBXO34, FBXO42, FBXO46, FNDC5, FOXF1, FOXL2, FOXO3B, FRAT1, FRAT2, GAPDHP39, GPATCH1, GPD1, GPR162, GPR78, HIC2, HOMEZ,
HOXA5, HOXA6, HOXB4, HOXB6, HOXC6, HOXC8, HOXC9, HSPA12B, IFFO2, INHBE, INSYN2A, IRX5, ITGB7, JDP2, KANSL1, KCNK5, KCTD7, KLF11, KRT18P5, LENEP, LGALS2, LINGO4, LIPE, LMO4, LONRF1,
LOXL4, LRIG3, LYSMD4, MAP6D1, MBLAC2, MIER3, MLYCD, MMP19, MNT, MNX1, MPP3, MTERF2, MVK, NAP1L4P1, NBPF1, NBPF11, NKX3-2, NR2F2, NUDT18, OTX1, PARS2, PATZ1, PAX6, PDIK1L, PELI3,
PILRB, PIM1, PITX2, PLEKHF1, PLEKHG3, PNPLA3, PPCDC, PPP1R3C, PPP1R3D, PRDM11, PRDM4, PRPH, PSORS1C1, PXDC1, RAB6B, RESF1, RFXAP, RGL4, RGMB, RGS3, RIMS4, RIN2, RNF103, RNF34, RNF8,
RORC, RP1-145M24.1, RP1-179N16.3, RP11-1023L17.2, RP11-12A20.4, RP11-12A20.6, RP11-210N13.1, RP11-23J9.7, RP11-241M13.2, RP11-345P4.6, RP11-383F6.1, RP11-436M15.1, RP11-501C14.7, RP11-597M17.2, RP11-597M17.3, RP11-629O1.3, RP11-665C16.1, RP11-670E13.3, RP11-823P9.3, RP11-834C11.7, RP11-974F13.5, RP4-682C21.2, RP5-916O11.3, RPL7P49, RTKN,
RYKP1, SCUBE3, SERPIND1, SESN2, SIX1, SIX4, SMIM5, SNN, SNX21, SNX33, SOX4, SOX7, SPATA12, ST3GAL1, STAG3L4, STC2, SYBU, TADA1, TEF, TENT5A, TFEB, THEM6, TLE3, TLE4, TNRC18P1,
TNRC6C, TRAF6, TRIM32, TRIM35, TRIM7, TSC22D3, TSEN2, TSKU, TSPAN11, TSTD2, TUBA3D, TYW1B, URGCP, WDCP, XXBAC-B562F10.11, YPEL4, ZBTB14, ZBTB21, ZBTB32, ZBTB47, ZBTB5, ZCCHC2, ZFP62, ZFTA, ZFYVE1,
ZIC2, ZIC5, ZMYND10, ZNF112, ZNF180, ZNF184, ZNF217, ZNF221, ZNF248, ZNF254, ZNF30, ZNF322, ZNF343, ZNF398, ZNF484, ZNF526, ZNF57, ZNF575, ZNF607, ZNF623, ZNF697, ZNF740, ZNF77, ZNF792, ZNF887P

Down-regulated or lower (250):
ABTB3, AC007383.6, AC016831.6, AC026150.6, AC064836.3, AC073065.3, AC079305.5, ACAT2, ADAMTS12, ADAMTSL4, AFAP1L2, AGRN, AK3P5, AKAP17A, AL450992.6, AMPD1, ANK2, ANKLE2, ANKRD30BL, ARC, ARPC3, ATP2B2, ATP5MG, B3GAT3P1, BAG3,
BEND4, BHLHE40, BICD1P1, BIRC2, BNIPL, BZW1P1, C18orf32, C1orf116, C1orf56, C6orf118, C9orf152, CABLES2, CAPN15, CCDC85B, CCK, CCL20, CDC37, CDKN1C, CDKN2A, CELA2A, CENATAC, CES1P2, CMIP, CMKLR2, COL18A1,
COL23A1, COLQ, COMMD3, CREM, CRYBB2, CSAG4, CSNK1A1, CSNK1E, CSRNP1, CSRP1, CTC-311G1.1, CTD-2033A16.2, CTD-2233C11.3, CTRC, CXCL8, DARS2, DAW1, DDX47, DENND4C, DIPK1A, DMRTA2, DNTTIP2, DPEP1, DPM1, DRD3,
DUSP4, DUSP5, DUXA, DYSF, EIF3F, EIF3H, EPHA2, ETF1, F3, FAM131B, FCAMR, FHL2, FNDC3CP, FOSL1, FOXC2, FTH1P1, FUBP3, FZR1, GARIN1B, GHSR, GNAT1, GNG7, GOLGA8N, GTPBP4, HBA1,
HCN2, HERC4, HNRNPCP4, HSPA1A, HSPA1B, HSPE1, ICAM4, IDI1, IFNA10, IFNA6, INF2, INTS1, IRAK2, IRS4, KLF10, KRABD2, KRT18P35, LAMA5, LAMP5, LDLR, LDLRAD4, LGALS9C, LGR5, LIF, LRCOL1,
MAFK, MAP2K3, MAP7D2, MARCHF4, MATN2, MATN4, MCL1, METTL25B, MFSD12, MIMS1, MKI67P1, MLLT11, MPP1, MRC1, MRPL24, MRPL32P1, MRPL33, MSH4, MTIF2, MTND5P24, MYL12B, MYOC, NAT2, NCKIPSD, NDUFA10,
NECTIN4, NFKB1, NFS1, NPM1P23, NPM1P46, NR5A1, NRAS, NUAK2, ODF4, OPALIN, OR5AU1, OR5M14P, PAIP2, PAK5, PCID2, PCSK1, PGBD5, PHF24, PHLDA1, PHLDA3, PHOX2B, PKMP3, PLEC, PLPPR3, PNLDC1,
POMP, PRKAR1A, PRKAR2B, PRR13P4, PRSS23, PSMB1, PTGER3, RAB11FIP4, RASA4, RASL11A, RBBP8NL, RBPJL, RCC2P8, RNF126, RP11-242C24.2, RP11-255B23.1, RP11-294L11.1, RP11-383B24.3, RP11-434I12.5, RP11-446E9.1, RP11-466G12.3, RP11-553L6.3, RP11-613M10.8, RP11-618M23.1, RP11-75N20.2,
RP11-849F2.7, RPL32P29, RPL7P35, RTEL1-TNFRSF6B, RTF2, S100A10, SARDH, SBK1, SDC4, SEC61B, SKI, SLC25A2, SLC26A5, SLC46A3, SLC6A12, SLC6A19, SLC6A3, SLCO4A1, SMIM15, SMNDC1, SNAPC5, SNRNP27, SNRPA1, SNRPF, SOWAHD,
ST13P12, TCP1, TEKTIP1, TGM6, THEMIS3P, TIPARP, TMEM151A, TMEM184B, TMEM247, TMPRSS7, TNFAIP3, TOMM22, TTLL9, TUBD1, UBE2D3, UNC5A, VIT, WFIKKN2, YIPF5, YTHDF2P1, ZBTB11, ZCRB1, ZDHHC11B, ZNF300P1, ZNF80

Study: GSE57116
